Set: Elimusertib hydrochloride_HepG2/C3A
Species: Homo sapiens
Database: Harmonizome dataset Tahoe Therapeutics Tahoe 100M Perturbation Atlas
Description: Elimusertib hydrochloride perturbation in HepG2/C3A cell line (Tahoe Therapeutics)
Set type: drug perturbation
Association: gene-drug perturbation associations by differential expression of gene following drug perturbation
Measurement: gene expression by RNA-seq

Increased expression (100):
- C3 (complement C3)
- TF (transferrin)
- FN1 (fibronectin 1)
- DSPP (dentin sialophosphoprotein)
- APOB (apolipoprotein B)
- VEGFA (vascular endothelial growth factor A)
- MYH9 (myosin heavy chain 9)
- CFB (complement factor B)
- SERPINE1 (serpin family E member 1)
- HIVEP2 (HIVEP zinc finger 2)
- LRMDA (leucine rich melanocyte differentiation associated)
- MAP4K4 (mitogen-activated protein kinase kinase kinase kinase 4)
- SVIL (supervillin)
- MACF1 (microtubule actin crosslinking factor 1)
- SMAD3 (SMAD family member 3)
- PLOD2 (procollagen-lysine,2-oxoglutarate 5-dioxygenase 2)
- HSP90AB1 (heat shock protein 90 alpha family class B member 1)
- CPE (carboxypeptidase E)
- ABCA5 (ATP binding cassette subfamily A member 5)
- JAK1 (Janus kinase 1)
- TNS1 (tensin 1)
- HNRNPA1 (heterogeneous nuclear ribonucleoprotein A1)
- DSCAM (DS cell adhesion molecule)
- DDIT4 (DNA damage inducible transcript 4)
- FGA (fibrinogen alpha chain)
- PEG3 (paternally expressed 3)
- ITPR2 (inositol 1,4,5-trisphosphate receptor type 2)
- PPP1R15A (protein phosphatase 1 regulatory subunit 15A)
- SPTBN1 (spectrin beta, non-erythrocytic 1)
- RALGAPA2 (Ral GTPase activating protein catalytic subunit alpha 2)
- RPL3 (ribosomal protein L3)
- PABPC1 (poly(A) binding protein cytoplasmic 1)
- CANX (calnexin)
- EFNA1 (ephrin A1)
- PLCB1 (phospholipase C beta 1)
- AGAP1 (ArfGAP with GTPase domain, ankyrin repeat and PH domain 1)
- NFE2L1 (NFE2 like bZIP transcription factor 1)
- EEF2 (eukaryotic translation elongation factor 2)
- TNFAIP3 (TNF alpha induced protein 3)
- DHRS2 (dehydrogenase/reductase 2)
- FAM107B (family with sequence similarity 107 member B)
- IGFBP1 (insulin like growth factor binding protein 1)
- CCNY (cyclin Y)
- SOD2 (superoxide dismutase 2)
- BNIP3 (BCL2 interacting protein 3)
- EIF3A (eukaryotic translation initiation factor 3 subunit A)
- PACSIN2 (protein kinase C and casein kinase substrate in neurons 2)
- AFDN (afadin, adherens junction formation factor)
- MATR3 (matrin 3)
- ECE1 (endothelin converting enzyme 1)
- EIF4B (eukaryotic translation initiation factor 4B)
- SDC2 (syndecan 2)
- CRY1 (cryptochrome circadian regulator 1)
- CLEC16A (C-type lectin domain containing 16A)
- ZMIZ1 (zinc finger MIZ-type containing 1)
- GSE1 (Gse1 coiled-coil protein)
- CEP250 (centrosomal protein 250)
- NCOR2 (nuclear receptor corepressor 2)
- MED13L (mediator complex subunit 13L)
- APLP2 (amyloid beta precursor like protein 2)
- CMIP (c-Maf inducing protein)
- PDLIM5 (PDZ and LIM domain 5)
- MARCHF3 (membrane associated ring-CH-type finger 3)
- TNFSF14 (TNF superfamily member 14)
- SLC41A2 (solute carrier family 41 member 2)
- TNIP1 (TNFAIP3 interacting protein 1)
- SEPTIN9 (septin 9)
- CABIN1 (calcineurin binding protein 1)
- CAPZB (capping actin protein of muscle Z-line subunit beta)
- TMF1 (TATA element modulatory factor 1)
- SAMD4A (sterile alpha motif domain containing 4A)
- HNRNPR (heterogeneous nuclear ribonucleoprotein R)
- NFATC2 (nuclear factor of activated T cells 2)
- ACSL1 (acyl-CoA synthetase long chain family member 1)
- OPTN (optineurin)
- RPL7 (ribosomal protein L7)
- FOXN3 (forkhead box N3)
- NPM1 (nucleophosmin 1)
- PCSK6 (proprotein convertase subtilisin/kexin type 6)
- KYNU (kynureninase)
- EIF2AK2 (eukaryotic translation initiation factor 2 alpha kinase 2)
- JMY (junction mediating and regulatory protein, p53 cofactor)
- SYNE1 (spectrin repeat containing nuclear envelope protein 1)
- TMEM181 (transmembrane protein 181)
- HELZ (helicase with zinc finger)
- FGB (fibrinogen beta chain)
- GPT2 (glutamic--pyruvic transaminase 2)
- FERMT2 (FERM domain containing kindlin 2)
- HNRNPU (heterogeneous nuclear ribonucleoprotein U)
- BRD4 (bromodomain containing 4)
- RAB11FIP3 (RAB11 family interacting protein 3)
- RBM33 (RNA binding motif protein 33)
- ID2 (inhibitor of DNA binding 2)
- FGG (fibrinogen gamma chain)
- MRTFA (myocardin related transcription factor A)
- ARID3A (AT-rich interaction domain 3A)
- XRN2 (5'-3' exoribonuclease 2)
- PCBP2 (poly(rC) binding protein 2)
- SKI (SKI proto-oncogene)
- RAD23B (RAD23 nucleotide excision repair protein B)

Decreased expression (100):
- IGF2 (insulin like growth factor 2)
- SLC38A2 (solute carrier family 38 member 2)
- EHBP1 (EH domain binding protein 1)
- AKAP12 (A-kinase anchoring protein 12)
- TPT1 (tumor protein, translationally-controlled 1)
- MAML2 (mastermind like transcriptional coactivator 2)
- DCBLD2 (discoidin, CUB and LCCL domain containing 2)
- APOA2 (apolipoprotein A2)
- FRMD5 (FERM domain containing 5)
- GAPDH (glyceraldehyde-3-phosphate dehydrogenase)
- GMDS (GDP-mannose 4,6-dehydratase)
- FTL (ferritin light chain)
- TM4SF1 (transmembrane 4 L six family member 1)
- ASPH (aspartate beta-hydroxylase)
- RPS24 (ribosomal protein S24)
- MT2A (metallothionein 2A)
- GPC6 (glypican 6)
- GPC3 (glypican 3)
- TIMP1 (TIMP metallopeptidase inhibitor 1)
- ITGA2 (integrin subunit alpha 2)
- TMEM123 (transmembrane protein 123)
- NPAS2 (neuronal PAS domain protein 2)
- FMNL2 (formin like 2)
- RPL37A (ribosomal protein L37a)
- RPL35A (ribosomal protein L35a)
- ENO1 (enolase 1)
- RERE (arginine-glutamic acid dipeptide repeats)
- FBF1 (Fas binding factor 1)
- VPS54 (VPS54 subunit of GARP complex)
- TMSB10 (thymosin beta 10)
- SOX5 (SRY-box transcription factor 5)
- RPS19 (ribosomal protein S19)
- RPS27A (ribosomal protein S27a)
- SOS1 (SOS Ras/Rac guanine nucleotide exchange factor 1)
- HSPA5 (heat shock protein family A (Hsp70) member 5)
- TFPI (tissue factor pathway inhibitor)
- ACSL4 (acyl-CoA synthetase long chain family member 4)
- ELL2 (elongation factor for RNA polymerase II 2)
- EML4 (EMAP like 4)
- RPL34 (ribosomal protein L34)
- HMGA1 (high mobility group AT-hook 1)
- ZMYND8 (zinc finger MYND-type containing 8)
- PTTG1IP (PTTG1 interacting protein)
- MAGI2 (membrane associated guanylate kinase, WW and PDZ domain containing 2)
- RPS8 (ribosomal protein S8)
- RPLP0 (ribosomal protein lateral stalk subunit P0)
- RPS21 (ribosomal protein S21)
- RPLP1 (ribosomal protein lateral stalk subunit P1)
- RPLP2 (ribosomal protein lateral stalk subunit P2)
- IER3 (immediate early response 3)
- RPS29 (ribosomal protein S29)
- TRIO (trio Rho guanine nucleotide exchange factor)
- RPL12 (ribosomal protein L12)
- ATP10A (ATPase phospholipid transporting 10A (putative))
- SLC38A1 (solute carrier family 38 member 1)
- MAN1A1 (mannosidase alpha class 1A member 1)
- APOE (apolipoprotein E)
- EGR1 (early growth response 1)
- RPL31 (ribosomal protein L31)
- RPS6 (ribosomal protein S6)
- RPL37 (ribosomal protein L37)
- NPR2 (natriuretic peptide receptor 2)
- APOC1 (apolipoprotein C1)
- RACK1 (receptor for activated C kinase 1)
- STAU1 (staufen double-stranded RNA binding protein 1)
- ITGB1 (integrin subunit beta 1)
- GNAS (GNAS complex locus)
- OSMR (oncostatin M receptor)
- ARL6IP1 (ARL6 interacting reticulophagy regulator 1)
- GK (glycerol kinase)
- ITGA1 (integrin subunit alpha 1)
- RPS16 (ribosomal protein S16)
- ACTG1 (actin gamma 1)
- DST (dystonin)
- DLC1 (DLC1 Rho GTPase activating protein)
- RPS6KA3 (ribosomal protein S6 kinase A3)
- H1-0 (H1.0 linker histone)
- SCD (stearoyl-CoA desaturase)
- RAPGEF5 (Rap guanine nucleotide exchange factor 5)
- FAM135A (family with sequence similarity 135 member A)
- OSBPL10 (oxysterol binding protein like 10)
- MARCKS (myristoylated alanine rich protein kinase C substrate)
- SESTD1 (SEC14 and spectrin domain containing 1)
- STK17A (serine/threonine kinase 17a)
- MAP4K3 (mitogen-activated protein kinase kinase kinase kinase 3)
- DDX5 (DEAD-box helicase 5)
- CNKSR3 (CNKSR family member 3)
- RASGRF2 (Ras protein specific guanine nucleotide releasing factor 2)
- ATXN1 (ataxin 1)
- GCC2 (GRIP and coiled-coil domain containing 2)
- TPM4 (tropomyosin 4)
- RPS11 (ribosomal protein S11)
- AHSG (alpha 2-HS glycoprotein)
- ARHGAP5 (Rho GTPase activating protein 5)
- AMBP (alpha-1-microglobulin/bikunin precursor)
- WDFY2 (WD repeat and FYVE domain containing 2)
- FNDC3A (fibronectin type III domain containing 3A)
- NHSL1 (NHS like 1)
- PTPRM (protein tyrosine phosphatase receptor type M)
- PARD3 (par-3 family cell polarity regulator)
